Organism: Mus musculus
Source: Enrichr library Gene Perturbations from GEO
Set type: genes differentially expressed after knockdown, knockout, mutation or overexpression of the named gene
Resource: http://www.ncbi.nlm.nih.gov/geo/

Up-regulated or higher (162):
Rps15a Gyg1 RAB1 Ybx3 Gnb1 Zranb2 Rpl14-ps1 Rasgef1b Eef1b2 Tmed2 Ccng1 Rsl24d1 Rpl39 Pdcd4 Ewsr1 Rps24 Nfkbia Nap1l1 Mreg Rpl31-ps12 Morf4l1 Trp53inp1 Rpl34 Sdcbp Larp4b
GM19420 Ptma D10Ertd709e Ccnl1 Pmaip1 Rpl27 Ssr3 Vapa Cd53 Sephs2 Cd24a Ero1a Nherf1 Ets2 Wsb1 Api5 Brd9 Ap3s1 S100a8 Idh1 Gm13363 Myl12b Lratd2 Cfl1 Dusp1
Fbxw11 Rps12-ps24 BC100530 Csgalnact2 Cd69 Sod1 Ywhae Asah1 Gm16409 LOC100504949 Rpl7a Actb Rpl27a Eif3e Hnrnpk Rps12 Gm6402 Elane Pdcl Hsd11b1 Arhgap11a Slc38a1 Pan3 Gm12191 Mpo
Dstn Fos Gm4076 Rps17 D2Ertd612e Hsdl2 Hmgn2-ps1 LOC100048552 Fam107b 2310007O11Rik Gltp Lbr Ppia Cbx3 Gsr Gm13430 Cxcl2 Ppp1r12a Pgk1 Klf10 Nudcd2 Alkbh5 Rps5 Eef1a1 Rplp1
Srgn Lyz2 Actr2 Kdelr2 Rbm3 Mat2a Morf4l1-ps1 Sgms2 Slc25a24 Sumo1 Tfdp1 LOC100503721 Atp6v0e Stmn1 Mrfap1 Ctsg Gm16374 Pgam1 Gm8203 Rbms1 Rps23 Clec4d Ppp1cb LOC100044627 Tpt1
Hspa5 Rab7 Frrs1 Rab32 Rps6-ps4 Insig1 Rack1 S100a9 Jun Ptges3 Rps25 Osbpl8 Rpl31-ps17 Sec61g C5ar1 Ms4a3 Gm10268 Csnk1a1 Tmsb4x Rpl10 P4hb Ubb-ps Npm1 Rps3a1 Senp3
Lyz1 Rps16-ps2 Fth1 Dbi Orm1 Ywhaz Elovl5 Vdac1 Rrm2 Gm3150 Tmem170b Thbs1

Down-regulated or lower (438):
LOC106740, Krtcap2, Ifitm1, Arfip1, Gabarapl1, Med22, Glul, Etfb, Rpl12, Cct5, Ddx39a, Ndufa13, Bend3, Ifitm3, Uqcrh, Lyrm4, C9orf72, Sh3bgrl3, Eif3a, Park7, Psma7, Acsl5, Tmem18, Gars1, Slc28a2,
Lars1, Rpl28, Syce2, Tprg1l, Igsf6, Clec4e, Gstp1, Yod1, Nup62, Hmgn1, Mknk2, Rplp2, 1200015M12Rik, Sec13, Ubtf, Psma2, Elp2, Snrpd2, Pttg1ip, Snhg1, Ftl1, Fxyd5, Rpl19, Timm23, H2ac23,
Timm8a1, Prdx6, Smim3, Cct7, Eif3f, Nap1l4, Ckap2l, Fads2, Hexa, Plgrkt, Mef2c, Slc2a1, Gm5526, Rpl11, Fem1b, Hnrnpf, Actg1, Kdm2b, Cxcl10, Mthfd2, S100a4, Hat1, Slc1a4, Gm10269, Csf2rb2,
Tal1, Idi1, Optn, Lrrc47, Atp5pf, Snrpg, Gata2, Cd81, Mdh1, Cnih1, Tmco1, Ca2, Ldha, Dhcr7, Rpf2, Atp5f1a, Tmx1, Pacsin2, Stt3a, Mars1, B4galt5, Ywhaq, Ap2m1, Idh3g, Paf1,
Atp5pd, Hsp90ab1, Snrpd1, Gm8225, GM20249, Maz, Cltc, Impdh2, Selenow, Kdm1a, Epc2, Cpsf4, Psmd1, Saraf, Ptp4a2, Rpl26, Rap1a, Tent5c, Nars1, Gpx1, Nudt3, E430024C06RIK, Ipo5, Ppp1cc, Tmub2,
Exoc5, Rpl6, Lilrb4a, Dcaf13, Pin4, Slc18a2, Emilin2, Emp3, Eif3c, Cd83, Slc3a2, Chsy1, Ndufa9, Anp32b, Clic1, Nop58, Rpl9, Rpl3, Taf5l, Kctd10, Cks2, Bag1, Manf, Mrpl52, Ndufc2,
Psmd8, Atp5me, Rpl36, Mob3a, Spcs1, Rps14, Tfe3, Cox4i1, Supt6, A130040M12Rik, Abcg2, Med10, Mrps18c, Cst3, Nfatc3, Ndufs3, Bcap29, Pros1, Fbl, Ankrd13a, Etfa, Eno1b, Cmip, Slc22a3, Rps26,
Cd34, Zfas1, Rheb, Qdpr, Psat1, Mrpl33, Atp5po, Gm5805, Pcna, Rpsa, Hnrnpul2, Strap, Jund, Tstd2, Rnf4, Myl6, Rpl35, Scin, Vldlr, Basp1, Dhx9, Rps7, Gmfg, Jak2, Cops9,
Atp5f1c, Ndufb11, Sfr1, Srp19, Rabgef1, B2m, Tmsb10, Cwc15, Med7, Vamp8, Osbp, 2410006H16Rik, Kdsr, Mki67, Hspa8, Calm1, Atp6v1d, Paip2, Eif1, Akirin1, Psmb5, Ndufv3, Rps18-ps6, Emc3, Clic4,
B4galt7, Arpc3, LOC630855, Tex30, Slirp, Prdx3, Jdp2, Ctse, Prtn3, Emg1, Pf4, Rpl8, Cul4b, Hmgb1, Vdac2, Ptdss1, Capza1, Cox6b1, Gm19579, Srp54a, Smarcd2, Atp5mj, 1110038B12Rik, Gdi2, Rps28,
Hacd3, B4galt1, Rnf125, Mmadhc, Slc6a9, Bcap31, Gng10, Eif3i, Gm2710, Gas5, Mcpt8, Fen1, Fam111a, Mrps22, Poglut2, Ppib, Tspan13, Tmem40, Eif1a, Ccdc71l, Cxxc5, Csnk2b, Ptgr1, Cst7, Adnp,
Lyar, Srsf3, Rpl23a, Rplp0, Akr1b1, F2r, Ghitm, Rfx5, Cks1b, Rpl13, Cox5b, Cdk8, Mief2, Zfp422, Hnrnpa3, Slc2a3, Isca1, Srxn1, Ski, Acod1, Zscan25, Tnfrsf1b, Cs, Pck2, Tma7,
Znhit6, Hdgf, Ppil4, GM19586, Gar1, Atp5f1b, Atp5mk, Taf13, Serpina3g, Eif3d, Smim7, Uqcc5, Mrpl11, Ddx39b, Anapc5, Nop56, Gpc1, Josd1, Rilpl1, Asnsd1, Asf1b, Itgb3, Sfxn3, BC094435, Skil,
A530017D24Rik, Nvl, Asns, Serinc3, Psmc3, Fau, Rpl18, U2af1, Vamp3, Rffl, Raver1, Galnt1, Rps8, Eif2s2, Icam1, Sema4d, Rpl22, Rps11, Tsc22d1, Fam120aos, Vasp, Ifrd1, Ppm1b, Furin, Marcksl1,
Uqcrc2, Gm10335, Lcn2, Prps1, Nop53, H1f0, AU020206, Mapkapk3, Gpi1, Tbc1d2b, Cox6a1, Coq8a, Prkar2b, Suz12, Tfam, Actr10, Vcp, Nkg7, Tnfaip2, Trappc10, Pgrmc1, Scd2, Yaf2, Dynlt1a, Mycn,
Nucleolin, Tcp1, Mdh2, Ly6a, Rps6ka1, Psma4, Larp1, Rps27rt, Ostm1, Tmem14c, Pa2g4, Il1b, Eef2, Noa1, Mid1ip1, Snrpb, Fam32a, Prdx1, Sptssa, Eef1g, Atp5f1e, Eif4b, H3f3b, Snhg12, Rwdd4a,
Pygo2, Rpl4, Cox7a2, Ubc, Vim, Psmb6, Hspd1, Plscr1, Rpl37a, Rpl32, Vps26a, Aldoa, Tapbp, Cnn2, Hpf1, Ly6e, Ctla2b, Hmox1, Srpk1, GM3601, Ssb, Jpt1, Psme1, Rab5c, Ywhab,
Rcc2, Ctla2a, Snhg6, Dyrk2, Acot9, Usp7, Syne3, Snhg8, Gna13, Cacybp, Brk1, Prim1, Pebp1

Set: Mecom KO mouse GSE11557 sample 581
Study: GSE11557
